# SARS-CoV_84Hour_23935999_GSE47961

Organism: Homo sapiens
Source: Harmonizome dataset GEO Signatures of Differentially Expressed Genes for Viral Infections
Set type: virus perturbation
Association: gene-virus associations by differential expression of gene following viral infection
Measurement: gene expression by microarray

Increased expression (300):
TRA2B, FOS, EPS8L2, ARID5B, DPH2, LMO2, BAIAP2, MICB, ZFP36, UNC93B1, NR1D1, RBBP8, NLE1, IFITM3, CYBC1, FAM76B, SLC66A2, MON1A, IFITM1, CXCL1, DNAJC11, ARFRP1, CAPG, IFI27L1, PSME2,
RNF216, TRMT1, TRIM47, JUNB, WDR5, NUP50, CD55, CEP72, PSME1, ARFGEF2, MCM7, ZNF526, MAPK8, HES1, FOXN2, PDIA3, TMUB2, TLK2, RPS2, ACAT2, IFI6, XKR8, ACAD8, SECTM1, TOE1,
ADAR, TJP1, MUS81, TNFSF13, DUSP1, SOX7, JMJD6, ISG15, ZNF394, DIMT1, UBE2D3, FTSJ1, GRAMD1B, ESRP1, BTN3A2, KCNK6, CCND3, NUCLEOLIN, SDF2L1, TRIM34, EGR1, ZNF274, PAIP1, CYP51A1, MPV17L2,
SP1, CDKAL1, POLR3C, TBC1D20, ATL3, HCP5, FOXK2, BOP1, FADS1, UBC, MOV10, IFI44L, IER2, MSMO1, BIRC3, RBMS2, EIF2S3, KRT19, SLC30A1, XAF1, TRIM5, FAM3A, PSMD8, SLC16A14, SLC41A2,
KLK10, TTC38, ATIC, PTP4A2, GTPBP1, PHF19, BHLHE41, HIVEP1, TMUB1, DCAF11, CD276, IFIT1, SRFBP1, TMEM234, TRIP12, CCL2, H2AC8, CHMP5, SZRD1, RRP7A, MFN1, PRKAG1, TRIM25, AMD1, TCIRG1,
SCO2, LMO7, NUB1, MTA2, SP140, POLR2H, SPACA5, ENDOD1, NEK6, SGSM3, HSH2D, MET, MX1, CDC123, C11ORF48, OAS3, IPO4, ST14, PCGF5, BTN3A3, TIA1, REPS1, IFITM4P, MYBBP1A, FGFBP1,
PRSS22, SAP30BP, FZD8, EGR2, USHBP1, ABHD4, CRELD2, PAX8, DRAP1, SULF1, KCNS3, VEGFA, GPT2, NAA60, TMED10P1, CBX4, SPRR1A, NOC4L, TTC4, ARID4B, JMJD8, MRPL46, CHMP7, PIM3, OASL,
MRPL54, DDX60, IFI44, FBXW11, GNE, CA2, TMEM39B, LETM1, DDX39A, ZBTB35, BLTP3A, DHRSX, HLA-F, NAT9, IFI27, HLA-B, TRIOBP, MLPH, GPR37, NEB, HLA-J, HERC6, ZC3HAV1, ASB13, TMEM41A,
PTK2B, L3MBTL2, PIP4P1, BDKRB2, DUOX2, CWC25, CSRNP1, CEP164, LSM12, RNF31, IL15RA, MX2, C1orf116, YRDC, LAP3, KDELR2, IFIT3, SHISA5, CXCL2, SLC3A2, SAMD9L, SLC15A3, SRRD, ZNF707, TCP10L,
TRIM22, NKX3-1, NXT1, HSP90B1, ZNF48, MMAA, VIPAS39, RNF121, CEBPB, DNMT3A, OAS2, IFI35, SNORD22, LSM2, PARP12, PML, PTP4A1, GTPBP2, SRPK1, FKBP11, RSAD2, XPO7, IRF9, HMOX2, PPP3CC,
LOC100130938, TLCD1, ZNF438, ASH1L-AS1, TARBP2, RIGI, TAC3, HPCAL1, CHMP1B, EIF2AK2, HBEGF, KLHDC7B, ALDH1B1, LTV1, PRMT1, DHCR7, TLR1, INTS15, RBFOX2, OXSR1, ZNF24, IFIT5, PLA2G4F, PAX9, SORD,
SP100, HCAR3, DNAJB12, DDX28, GRWD1, PPP1R8, FLOT1, CCNL1, NUS1, DUSP4, MVD, B4GALT4, CORO7, DEDD2, EIF5A, RAD1, PRPF40A, S100P, DNPEP, AMBRA1, UBE2S, U2AF2, SP110, SUPT4H1, EXOSC9

Decreased expression (300):
MINDY1, NAA40, H3-3A, BOD1L1, SLC41A3, ANGEL1, ADH5, DSTN, VDAC2, MRPL30, HACD2, HSD11B1L, GGT6, CSTPP1, RPS25, CUL5, PARVA, ZFC3H1, AMZ2P1, KLHDC10, ANAPC4, RHOQ, GABPB1-AS1, YWHAB, CMTM4,
FAM219B, LRPAP1, COPA, GGA1, LOC283788, BORCS7, RAB11FIP4, SCG3, ATP6V0E2-AS1, ZNF326, IYD, RUFY2, ZNF264, TCEAL6, FNIP1, ZNF587, WDR7, GGNBP2, PEPD, ZNF550, ANKRD23, TMX4, RPL14, CHURC1, REPIN1,
MYO9A, TPGS2, FGGY, COQ9, REV1, METTL2B, GOLGA8S, CEP104, CAPNS2, HPRT1, BTBD7, LY75, ZNF573, SENP6, ZBED1, NFE2L2, EPB41L4B, RPS6KA1, AEBP2, HMGB1, BDH1, ANKK1, NDUFA6, P4HTM, PARK7,
RILPL2, TAF7, PIGT, KIF3B, PSMA3-AS1, YWHAQ, PPM1H, DDX6, NAA16, LOC100506990, VPS4B, TASOR2, SCGB2A1, CCDC142, ZNF516, OGA, KIAA1549, PPP6C, LSM5, DKFZP564C152, VPS26B, OAZ1, BKGD, LOC100272216, PDCD6,
GMCL1, LIMS1, SLC35E3, LDAF1, XRCC1, WIPI2, HINT1, DENND6B, NDUFC2, INTS6-AS1, CFAP107, ECHDC2, VPS37C, SRSF1, MDH1, CERS6, IGIP, NCOR1, NEDD4L, OSBPL2, LTO1, DNAH10, PRR5L, GLS, SMARCD2,
KIAA1191, MPC2, SMARCA1, NDUFB6, LOC729887, VTI1B, GNAQ, SEC63, WDR31, BACE2, MRNIP, CDS1, KRAS, DET1, SLC22A5, ANTXR1, NRCAM, MFSD6, FMN1, ECI1, RPL27A, FNTA, ACAD10, MXD4, MARCHF6,
TOMM40L, AP5S1, LIAS, H2AX, RAC1, ZNF554, MLYCD, CCNQ, CETN2, IFT88, RPL32P3, BEND5, CTSA, DBN1, SEL1L3, VHL, MGST1, ATXN2, DYNC1LI2, ARL17A, RASA4, MDFIC, C20orf96, NBPF1, CASK,
MZT2B, NBEAL1, HSPA1L, PBXIP1, TMOD3, EVI5, SNRPG, PRKY, HSP90AA1, C16orf46, UQCRFS1, CERK, GUF1, TBC1D14, BRI3, NDUFB2, CCDC28A, ABI2, SELENOH, CCDC3, ALKBH5, NUDT4, CLN8, SGMS1, ARB2A,
TRAPPC2, RPL31, CMTM6, LINC00115, POLD3, KIAA0930, CLN3, ANKRD54, LOC100506123, NUDT3, PPP2CB, CENPH, GOLGA2, HLCS, ABCA5, PTPRN2, CEP41, FRMD4A, UBE2K, GID8, CTBP1, C5orf24, DNASE2, CTNNAL1, TSEN34,
TMEM181, GTF2I, RBIS, RNF11, SAFB2, SATB2, LOC202025, GCLM, HNRNPA3, DDB1, CGN, ZNF345, MPP7, TOMM7, SRSF4, ACAD11, DHFR, LOC158960, BRD3OS, LRRC37A4P, ADGRA3, SH3D19, RPRD1A, TGOLN2, DDX42,
LOC401320, TBCD, LUC7L, FRAS1, FAM114A1, TP53AIP1, HERC2P7, ACYP2, USP9X, MORN2, IL27RA, RPS29, FTH1, RPS6, DYRK2, FBXO11, CABIN1, GIGYF2, APMAP, TANC1, PTPN11, BEX3, GOLGA3, ATP5PF, NEBL,
INPP5E, ZNF100, MAP6, NINL, CINP, DPY19L2P2, PRDX1, RAB40B, ATP2C2, TMEM232, MSI2, MAPK1, MAB21L4, SIX1, TRAPPC6A, HSPA2, FANCF, SOCS7, CCNI, CA13, NOTCH2NLA, CKS2, TRAPPC10, IFT172, LSM3

Study: GSE47961
Link: http://www.ncbi.nlm.nih.gov/geo/query/acc.cgi?acc=GSE47961
